# aceclofenac-2281

Organism: Homo sapiens
Source: Harmonizome dataset CMAP Signatures of Differentially Expressed Genes for Small Molecules
Set type: small molecule perturbation
Association: gene-small molecule associations by differential expression of gene following small molecule perturbation
Measurement: gene expression by microarray

Increased expression (98):
- TEX15 (testis expressed 15, meiosis and synapsis associated)
- ASAP3 (ArfGAP with SH3 domain, ankyrin repeat and PH domain 3)
- ACKR5 (atypical chemokine receptor 5)
- PTAFR (platelet activating factor receptor)
- TEF (TEF transcription factor, PAR bZIP family member)
- HCFC1 (host cell factor C1)
- N4BP2L1 (NEDD4 binding protein 2 like 1)
- LGALS8 (galectin 8)
- RPS4Y1 (ribosomal protein S4 Y-linked 1)
- PMCHL1 (pro-melanin concentrating hormone like 1 (pseudogene))
- DCT (dopachrome tautomerase)
- GPER1 (G protein-coupled estrogen receptor 1)
- RNF208 (ring finger protein 208)
- MAPK8IP3 (mitogen-activated protein kinase 8 interacting protein 3)
- MMP25 (matrix metallopeptidase 25)
- COL6A1 (collagen type VI alpha 1 chain)
- CYP2A6 (cytochrome P450 family 2 subfamily A member 6)
- GM2A (ganglioside GM2 activator)
- HUS1 (HUS1 checkpoint clamp component)
- FBXW10B (F-box and WD repeat domain containing 10B)
- ASPN (asporin)
- PDZRN4 (PDZ domain containing ring finger 4)
- SLCO2A1 (solute carrier organic anion transporter family member 2A1)
- LAMC2 (laminin subunit gamma 2)
- FEZ1 (fasciculation and elongation protein zeta 1)
- SLC25A30 (solute carrier family 25 member 30)
- SNCG (synuclein gamma)
- VPS37A (VPS37A subunit of ESCRT-I)
- ANXA10 (annexin A10)
- L3MBTL1 (L3MBTL histone methyl-lysine binding protein 1)
- KLF12 (KLF transcription factor 12)
- PCDH11X (protocadherin 11 X-linked)
- IKZF1 (IKAROS family zinc finger 1)
- DMRT1 (doublesex and mab-3 related transcription factor 1)
- NEFM (neurofilament medium chain)
- GIPR (gastric inhibitory polypeptide receptor)
- KCNJ15 (potassium inwardly rectifying channel subfamily J member 15)
- PALM (paralemmin)
- MAP4 (microtubule associated protein 4)
- CLTC (clathrin heavy chain)
- MYL10 (myosin light chain 10)
- AAGAB (alpha and gamma adaptin binding protein)
- MAGEA5P (MAGE family member A5, pseudogene)
- ERCC2 (ERCC excision repair 2, TFIIH core complex helicase subunit)
- MEF2C (myocyte enhancer factor 2C)
- CLSTN3 (calsyntenin 3)
- KLHL25 (kelch like family member 25)
- RGS14 (regulator of G protein signaling 14)
- TNFRSF25 (TNF receptor superfamily member 25)
- SSTR5 (somatostatin receptor 5)
- DMXL2 (Dmx like 2)
- PDLIM4 (PDZ and LIM domain 4)
- BMP10 (bone morphogenetic protein 10)
- LMX1B (LIM homeobox transcription factor 1 beta)
- ZNF702P (zinc finger protein 702, pseudogene)
- GUCY1B1 (guanylate cyclase 1 soluble subunit beta 1)
- KLF9 (KLF transcription factor 9)
- RASSF4 (Ras association domain family member 4)
- DAAM2 (dishevelled associated activator of morphogenesis 2)
- HAAO (3-hydroxyanthranilate 3,4-dioxygenase)
- ITPR1 (inositol 1,4,5-trisphosphate receptor type 1)
- TUBA3C (tubulin alpha 3c)
- PADI1 (peptidyl arginine deiminase 1)
- PRUNE2 (prune homolog 2 with BCH domain)
- PGR (progesterone receptor)
- ZNF362 (zinc finger protein 362)
- GPM6A (glycoprotein M6A)
- PRMT8 (protein arginine methyltransferase 8)
- CHST8 (carbohydrate sulfotransferase 8)
- MINDY2 (MINDY lysine 48 deubiquitinase 2)
- RHAG (Rh associated glycoprotein)
- PDIA2 (protein disulfide isomerase family A member 2)
- KANSL1L (KAT8 regulatory NSL complex subunit 1 like)
- FHIT (fragile histidine triad diadenosine triphosphatase)
- CHD5 (chromodomain helicase DNA binding protein 5)
- LAIR1 (leukocyte associated immunoglobulin like receptor 1)
- GRIP2 (glutamate receptor interacting protein 2)
- CEACAM3 (CEA cell adhesion molecule 3)
- SIM2 (SIM bHLH transcription factor 2)
- MYO9B (myosin IXB)
- SEMA7A (semaphorin 7A (JohnMiltonHagen blood group))
- SPOCK2 (SPARC (osteonectin), cwcv and kazal like domains proteoglycan 2)
- TM4SF5 (transmembrane 4 L six family member 5)
- BICDL1 (BICD family like cargo adaptor 1)
- LILRB3 (leukocyte immunoglobulin like receptor B3)
- TPMT (thiopurine S-methyltransferase)
- POFUT1 (protein O-fucosyltransferase 1)
- ETV5 (ETS variant transcription factor 5)
- DNAAF11 (dynein axonemal assembly factor 11)
- HOXA10 (homeobox A10)
- SIPA1L3 (signal induced proliferation associated 1 like 3)
- PRDM1 (PR/SET domain 1)
- AJAP1 (adherens junctions associated protein 1)
- APBA1 (amyloid beta precursor protein binding family A member 1)
- SFI1 (SFI1 centrin binding protein)
- H2AC15 (H2A clustered histone 15)
- RIMS2 (regulating synaptic membrane exocytosis 2)
- PON3 (paraoxonase 3)

Decreased expression (98):
- ADAP2 (ArfGAP with dual PH domains 2)
- ADPRM (ADP-ribose/CDP-alcohol diphosphatase, manganese dependent)
- AHNAK2 (AHNAK nucleoprotein 2)
- ATP8B2 (ATPase phospholipid transporting 8B2)
- B3GALT4 (beta-1,3-galactosyltransferase 4)
- B3GNT3 (UDP-GlcNAc:betaGal beta-1,3-N-acetylglucosaminyltransferase 3)
- BCL9 (BCL9 transcription coactivator)
- BFSP1 (beaded filament structural protein 1)
- CBX8 (chromobox 8)
- CCDC25 (coiled-coil domain containing 25)
- CCDC85C (coiled-coil domain containing 85C)
- CES3 (carboxylesterase 3)
- CLDN1 (claudin 1)
- CLSTN2 (calsyntenin 2)
- CYP1A1 (cytochrome P450 family 1 subfamily A member 1)
- DMTN (dematin actin binding protein)
- DNAH17 (dynein axonemal heavy chain 17)
- DNAJA4 (DnaJ heat shock protein family (Hsp40) member A4)
- DRC8 (dynein regulatory complex subunit 8)
- DVL1 (dishevelled segment polarity protein 1)
- ELP6 (elongator acetyltransferase complex subunit 6)
- ERMAP (erythroblast membrane associated protein (Scianna blood group))
- ERN1 (endoplasmic reticulum to nucleus signaling 1)
- ETV6 (ETS variant transcription factor 6)
- EVPL (envoplakin)
- EXO5 (exonuclease 5)
- FARP2 (FERM, ARH/RhoGEF and pleckstrin domain protein 2)
- FBXL2 (F-box and leucine rich repeat protein 2)
- FBXW4P1 (F-box and WD repeat domain containing 4 pseudogene 1)
- FGD1 (FYVE, RhoGEF and PH domain containing 1)
- FLJ11710
- GADD45G (growth arrest and DNA damage inducible gamma)
- GATA4 (GATA binding protein 4)
- GBP2 (guanylate binding protein 2)
- GFI1 (growth factor independent 1 transcriptional repressor)
- GNA14 (G protein subunit alpha 14)
- GNG7 (G protein subunit gamma 7)
- GPRASP3 (G protein-coupled receptor associated sorting protein family member 3)
- GRTP1 (growth hormone regulated TBC protein 1)
- H2AC14 (H2A clustered histone 14)
- HOXC4 (homeobox C4)
- IQSEC2 (IQ motif and Sec7 domain ArfGEF 2)
- IRF2BP1 (interferon regulatory factor 2 binding protein 1)
- KCNK12 (potassium two pore domain channel subfamily K member 12)
- KIR2DS1 (killer cell immunoglobulin like receptor, two Ig domains and short cytoplasmic tail 1)
- KLHDC8A (kelch domain containing 8A)
- LAMA3 (laminin subunit alpha 3)
- LIME1 (Lck interacting transmembrane adaptor 1)
- LTC4S (leukotriene C4 synthase)
- LYL1 (LYL1 basic helix-loop-helix family member)
- LYPD1 (LY6/PLAUR domain containing 1)
- MAGI1 (membrane associated guanylate kinase, WW and PDZ domain containing 1)
- MAL (mal, T cell differentiation protein (MAL blood group))
- MAP1S (microtubule associated protein 1S)
- MCOLN3 (mucolipin TRP cation channel 3)
- MTA2 (metastasis associated 1 family member 2)
- MUC3A (mucin 3A, cell surface associated)
- NEUROD4 (neuronal differentiation 4)
- NIPAL2 (NIPA like domain containing 2)
- NSD1 (nuclear receptor binding SET domain protein 1)
- PAIP2B (poly(A) binding protein interacting protein 2B)
- PDP1 (pyruvate dehydrogenase phosphatase catalytic subunit 1)
- PIM2 (Pim-2 proto-oncogene, serine/threonine kinase)
- PLCD1 (phospholipase C delta 1)
- PPT2 (palmitoyl-protein thioesterase 2)
- PRICKLE3 (prickle planar cell polarity protein 3)
- RAB30 (RAB30, member RAS oncogene family)
- RHOBTB2 (Rho related BTB domain containing 2)
- RNF122 (ring finger protein 122)
- S100A9 (S100 calcium binding protein A9)
- SCHIP1 (schwannomin interacting protein 1)
- SH3TC1 (SH3 domain and tetratricopeptide repeats 1)
- SLC30A3 (solute carrier family 30 member 3)
- SNTA1 (syntrophin alpha 1)
- SRD5A3 (steroid 5 alpha-reductase 3)
- STON1 (stonin 1)
- STX5 (syntaxin 5)
- TARP (TCR gamma alternate reading frame protein)
- TBC1D17 (TBC1 domain family member 17)
- TBC1D2 (TBC1 domain family member 2)
- TCTN1 (tectonic family member 1)
- TFAP4 (transcription factor AP-4)
- TIGD6 (tigger transposable element derived 6)
- TMC5 (transmembrane channel like 5)
- TMEM242 (transmembrane protein 242)
- TPK1 (thiamin pyrophosphokinase 1)
- TRMT44 (tRNA methyltransferase 44 homolog)
- TRPC5 (transient receptor potential cation channel subfamily C member 5)
- TSC22D4 (TSC22 domain family member 4)
- TTBK2 (tau tubulin kinase 2)
- VGF (VGF nerve growth factor inducible)
- WDR91 (WD repeat domain 91)
- XDH (xanthine dehydrogenase)
- YIF1B (Yip1 interacting factor homolog B, membrane trafficking protein)
- YY2 (YY2 transcription factor)
- ZBTB33 (zinc finger and BTB domain containing 33)
- ZNF10 (zinc finger protein 10)
- ZNF606 (zinc finger protein 606)
